# DEXI

Organism: Homo sapiens
Source: Harmonizome dataset CM4AI KOLF21J CRISPRi Gene Perturbation Atlas
Set type: gene perturbation
Association: gene-gene perturbation associations by differential expression of gene A following perturbation of gene B
Measurement: gene expression by RNA-seq

Dexi homolog (mouse).  (NCBI Entrez Gene Database, 28955)

Increased expression (229):
UPK3B, MUC5B, OR2J3, PAX6, C6orf58, NEU4, GPR26, ADAD2, MYOM2, SLC23A3, GSTM2, SLC25A41, OR52H1, PI16, TRIM15, TEX13B, GRXCR2, PCDHGB3, TNFSF14, UMOD, NRAP, ANKRD34A, OTUD6A, IL23R, GPT,
NR2F1, G6PC2, ISLR2, ANKRD30B, PASD1, MS4A12, NRGN, PMCH, GAD1, ADGB, FSCN2, CELA1, BFSP2, PTGS2, MRC1, KLLN, SP5, CSNK2A3, ICAM2, SRPX2, SPMAP1, GIPC3, PTH1R, C3AR1, ROPN1L,
TYROBP, ADGRG7, TMPRSS6, TMPRSS4, BDKRB1, STING1, ANGPTL8, CIMIP2B, SPMIP10, LINC02268, C8orf90, GREP1, LY6L, H2BC3, MAB21L4, CBLIF, DOK2, MYL10, CBLN2, ANXA13, ANXA10, FAM90A24, NXPE1, C1orf87, OR5H6,
TAS2R5, NTRK1, ADGRG1, SLC45A2, CCDC42, LRRN4CL, PNPLA1, PTH, SASH3, PGLYRP2, CDKN2C, CCR8, GJD2, PLVAP, ISLR, KRT15, TG, B4GALNT1, CYP2A6, TRIM55, PENK, SLC38A3, MOS, DBX2, MAB21L2,
TBC1D26, ANKRD33, LY96, NGB, CDRT4, RETNLB, OR56A4, ANKRD20A1, AKR1B10, KLK15, KLK5, CCL27, LMOD2, MCCD1, VAX1, CPSF4L, VAV1, SUN3, NPHS2, COL22A1, OR52N2, GRAP2, SYTL4, MAGEA12, PSMA8,
CYP3A43, IFNE, FNDC1, TGM6, OR10G3, SPDYE2B, TAS2R43, VCAM1, OTP, C5AR2, ETV3L, CLEC18B, FUT3, CALHM3, GH2, CHRM1, BPIFB2, UGT2B15, NPAS4, GOLGA8J, SPDYE3, RIN1, CNTN3, CTBS, SEC14L6,
CMC1, ADGRE3, HCN4, OPCML, TRIM5, H1-4, L2HGDH, SYT1, DBNL, ZC3H8, SPINK1, NDUFV3, HMOX1, LRP4, METRN, USP32, PLK2, STRN3, KCNIP1, PRAM1, MGAT4A, OLFM2, C11orf91, GTF2F2, MPHOSPH9,
INKA1, SPHK2, DRC8, TNR, SRRM3, CSDC2, CFAP47, GPR20, TNS4, SEZ6L, S100B, ALOX12B, SMPDL3A, COLEC11, ETV6, DCUN1D1, EXOC2, SGO2, ZNF853, AEBP2, PRKD2, G0S2, SLC25A43, METTL4, ZDHHC18,
TRIM56, ZMAT4, FNIP1, PLS3, UBE2O, ANO2, DDI2, SOCS7, IL1RAPL2, PTEN, CD47, ACSBG1, GPR161, BPGM, ASB16, TRIM2, RAP1GAP2, RBMX, CPXM2, PID1, GRHL2, LAYN, ST6GAL1, PINLYP, CCN2,
ING4, CDH1, FRMD6, CYP19A1

Decreased expression (104):
- NBPF8 (NBPF member 8)
- HEXIM2 (HEXIM P-TEFb complex subunit 2)
- DEFB131B (defensin beta 131B)
- POM121L2 (POM121 transmembrane nucleoporin like 2)
- SPOCK2 (SPARC (osteonectin), cwcv and kazal like domains proteoglycan 2)
- LRG1 (leucine rich alpha-2-glycoprotein 1)
- AMBP (alpha-1-microglobulin/bikunin precursor)
- OAS3 (2'-5'-oligoadenylate synthetase 3)
- PRSS51 (serine protease 51)
- SLC22A10 (solute carrier family 22 member 10 (gene/pseudogene))
- MRLN (myoregulin)
- DNAJB13 (DnaJ heat shock protein family (Hsp40) member B13)
- PIGZ (phosphatidylinositol glycan anchor biosynthesis class Z (Gwada blood group))
- PLEK2 (pleckstrin 2)
- KRT86 (keratin 86)
- CTSF (cathepsin F)
- DND1 (DND microRNA-mediated repression inhibitor 1)
- PLCD4 (phospholipase C delta 4)
- POSTN (periostin)
- PGR (progesterone receptor)
- DHRS9 (dehydrogenase/reductase 9)
- TMEM225B (transmembrane protein 225B)
- NUBP1 (NUBP iron-sulfur cluster assembly factor 1, cytosolic)
- KLK13 (kallikrein related peptidase 13)
- ARPP19 (cAMP regulated phosphoprotein 19)
- ADRM1 (ADRM1 26S proteasome ubiquitin receptor)
- SLC8A3 (solute carrier family 8 member A3)
- ZNF738 (zinc finger protein 738)
- RPL13A (ribosomal protein L13a)
- CLN8 (CLN8 transmembrane ER and ERGIC protein)
- DRD4 (dopamine receptor D4)
- GLB1L3 (galactosidase beta 1 like 3)
- IQANK1 (IQ motif and ankyrin repeat containing 1)
- VIM (vimentin)
- BANF1 (barrier to autointegration nuclear assembly factor 1)
- TBL1X (transducin beta like 1 X-linked)
- HNRNPD (heterogeneous nuclear ribonucleoprotein D)
- KCNQ2 (potassium voltage-gated channel subfamily Q member 2)
- RBSN (rabenosyn, RAB effector)
- GJA1 (gap junction protein alpha 1)
- RIBC2 (RIB43A domain with coiled-coils 2)
- FNTA (farnesyltransferase, CAAX box, subunit alpha)
- CXXC1 (CXXC finger protein 1)
- SLC61A1 (solute carrier family 61 member 1)
- PGM2 (phosphoglucomutase 2)
- ST8SIA2 (ST8 alpha-N-acetyl-neuraminide alpha-2,8-sialyltransferase 2)
- SLC35F5 (solute carrier family 35 member F5)
- TEX2 (testis expressed 2)
- MIXL1 (Mix paired-like homeobox)
- NCCRP1 (NCCRP1, F-box associated domain containing)
- NECAB2 (N-terminal EF-hand calcium binding protein 2)
- CHEK1 (checkpoint kinase 1)
- OTULINL (OTU deubiquitinase with linear linkage specificity like)
- ITIH6 (inter-alpha-trypsin inhibitor heavy chain family member 6)
- GRIN3A (glutamate ionotropic receptor NMDA type subunit 3A)
- SLC35D3 (solute carrier family 35 member D3)
- SCMH1 (Scm polycomb group protein homolog 1)
- ZC3H6 (zinc finger CCCH-type containing 6)
- CXCL12 (C-X-C motif chemokine ligand 12)
- ACTL8 (actin like 8)
- CRBN (cereblon)
- TCTN1 (tectonic family member 1)
- SEMA4A (semaphorin 4A)
- DOCK7 (dedicator of cytokinesis 7)
- DYDC2 (DPY30 domain containing 2)
- SDC2 (syndecan 2)
- SMIM3 (small integral membrane protein 3)
- IFNLR1 (interferon lambda receptor 1)
- SNX19 (sorting nexin 19)
- PRRX2 (paired related homeobox 2)
- SETBP1 (SET binding protein 1)
- UTP4 (UTP4 small subunit processome component)
- DSCAM (DS cell adhesion molecule)
- ZNF547 (zinc finger protein 547)
- LRRIQ4 (leucine rich repeats and IQ motif containing 4)
- ADH6 (alcohol dehydrogenase 6 (class V))
- MAP6D1 (MAP6 domain containing 1)
- PCDHGA1 (protocadherin gamma subfamily A, 1)
- NR6A1 (nuclear receptor subfamily 6 group A member 1)
- MEIS1 (Meis homeobox 1)
- MRPL47 (mitochondrial ribosomal protein L47)
- ZMYND12 (zinc finger MYND-type containing 12)
- HPCAL4 (hippocalcin like 4)
- NXPH3 (neurexophilin 3)
- ECHDC1 (ethylmalonyl-CoA decarboxylase 1)
- CNOT7 (CCR4-NOT transcription complex subunit 7)
- CCNI (cyclin I)
- PMVK (phosphomevalonate kinase)
- ANTXR2 (ANTXR cell adhesion molecule 2)
- GNA14 (G protein subunit alpha 14)
- GPI (glucose-6-phosphate isomerase)
- ZNF385B (zinc finger protein 385B)
- SEC14L4 (SEC14 like lipid binding 4)
- ZNF865 (zinc finger protein 865)
- PINX1 (PIN2 (TERF1) interacting telomerase inhibitor 1)
- EMP2 (epithelial membrane protein 2)
- MGST1 (microsomal glutathione S-transferase 1)
- CLPSL1 (colipase like 1)
- RABIF (RAB interacting factor)
- ZMYND19 (zinc finger MYND-type containing 19)
- ISOC1 (isochorismatase domain containing 1)
- TRAPPC12 (trafficking protein particle complex subunit 12)
- WDR12 (WD repeat domain 12)
- DSEL (dermatan sulfate epimerase like)
